Organism: Homo sapiens
Source: DSigDB
Evidence: expression signature from Connectivity Map microarrays

Down in HL60 cells (1):
- MAFF (MAF bZIP transcription factor F)

Down in PC3 cells (10):
- ABO (ABO, alpha 1-3-N-acetylgalactosaminyltransferase and alpha 1-3-galactosyltransferase)
- CYP1B1 (cytochrome P450 family 1 subfamily B member 1)
- DMP1 (dentin matrix acidic phosphoprotein 1)
- GABBR2 (gamma-aminobutyric acid type B receptor subunit 2)
- GNG10 (G protein subunit gamma 10)
- GULP1 (GULP PTB domain containing engulfment adaptor 1)
- MARCHF7 (membrane associated ring-CH-type finger 7)
- NPM3 (nucleophosmin/nucleoplasmin 3)
- POLH (DNA polymerase eta)
- SIX3 (SIX homeobox 3)

Compound: khellin
